Organism: Homo sapiens
Source: Harmonizome dataset LINCS L1000 CMAP Signatures of Differentially Expressed Genes for Small Molecules
Set type: small molecule perturbation
Association: gene-small molecule associations by differential expression of gene following small molecule perturbation
Measurement: gene expression by L1000 assay

Increased expression (21):
- ID3 (inhibitor of DNA binding 3)
- HLA-DQA1 (major histocompatibility complex, class II, DQ alpha 1)
- NEAT1 (nuclear paraspeckle assembly transcript 1)
- MAN1A1 (mannosidase alpha class 1A member 1)
- SULF1 (sulfatase 1)
- CDKN1A (cyclin dependent kinase inhibitor 1A)
- IGFBP5 (insulin like growth factor binding protein 5)
- PKIA (cAMP-dependent protein kinase inhibitor alpha)
- EIF5 (eukaryotic translation initiation factor 5)
- MAF (MAF bZIP transcription factor)
- PIEZO1 (piezo type mechanosensitive ion channel component 1 (Er blood group))
- FRY (FRY microtubule binding protein)
- HMOX1 (heme oxygenase 1)
- HOXB6 (homeobox B6)
- S100P (S100 calcium binding protein P)
- ROBO1 (roundabout guidance receptor 1)
- GPER1 (G protein-coupled estrogen receptor 1)
- SERINC5 (serine incorporator 5)
- S100A8 (S100 calcium binding protein A8)
- 1060P11.3
- ASPN (asporin)

Decreased expression (8):
AQP1, CYP4B1, DAPK1, PRR7, QDPR, RGS10, RPS21, UBE2S

Set: BRD-K14888893_minoxidil_VCAP_24.0_h_10.0_um
